Organism: Homo sapiens
Source: Harmonizome dataset LINCS L1000 CMAP CRISPR Knockout Consensus Signatures
Set type: gene perturbation
Association: gene-gene associations by differential expression of gene A following perturbation of gene B
Measurement: gene expression by L1000 assay

Increased expression (250):
CD36, HNMT, TFPI, SAMSN1, RPA3, HS2ST1, TMEM14A, FABP4, EVI2A, SELENOP, RNASE1, COMMD8, CXCL14, MDFIC, HOPX, LRRC17, GAS1, DCK, RTN2, CILP, COL3A1, ITGAE, LYPLA1, FABP5, CLEC2B,
PRKAR2B, F2RL1, CGRRF1, TMEM126B, ABCA8, LY96, PCLAF, VCAM1, SKP1, TNNT1, RPS4Y1, DOK5, EIF1AY, TXNDC9, RARRES2, TMSB15A, HBB, DPYD, GIMAP6, ADH1B, FRZB, LGALS13, POLE2, CD69, THBS1,
SUB1, SPARCL1, AKR7A2, NREP, NDUFB5, MS4A4A, AGT, LYVE1, MED28, SDC2, LCP1, IFI44, POGLUT2, KCNE4, SLN, SNAI2, PSMD10, GBP1, TMEM176A, SNRPG, CNN3, ACSL4, CAPZA2, NXT2, ASPN,
PEG3, S100A9, ASPH, CD300A, PSMB3, GGH, RBM3, TMEM70, PCK1, CA2, CRYZ, PRKD3, DMAC2L, CPE, AK4, GSTO1, TMEM14B, THY1, COMMD10, THBS2, LSM5, SELENOF, PRDX4, GOLT1B, C7,
COL5A2, LMO2, HTRA1, C1D, TMX1, CDO1, LACTB2, CYB5R4, CYBRD1, CPVL, SCAND1, C1orf54, NUDT9, IQGAP2, HOXB2, TIMM8B, NDUFB3, FASTKD3, MRPS28, ATF1, SIVA1, PDGFD, CKS1B, SCRG1, TMEM165,
SDHD, COPS4, RGL1, MAD2L1, PEX2, SNX10, PLPBP, RIDA, MRPL13, GET1, ADIPOQ, CD52, CFI, MRPL19, CEP15, MSR1, TAGLN, PLA2G2A, TMED7, H1-2, MT1E, EIF5A, MOCS2, LYZ, NAT1,
GLIPR1, PITX3, GPR65, RGS4, GATM, LAMP5, CLIC5, SAR1B, DCN, VNN2, TMT1A, F2R, CDCA4, NNMT, TIMM22, SPON1, ANOS1, COL10A1, NDN, LOX, ZNHIT3, CEL, ASPA, ADGRL2, GNG11,
VNN1, RCN2, EPYC, PTPRC, SUMO3, EFEMP1, CDK1, CD93, ANGPT1, ALG5, PDLIM3, DCXR, TGFB3, PLIN1, TNFAIP6, LSM6, TPRKB, MCTP1, CASP4, NUSAP1, PLS3, FCGR2B, NDUFB6, KLF5, MCUR1,
CD58, OSTM1, IGF1, TMEM176B, S1PR1, IL1R1, SPART, GCA, HSDL2, MFAP2, CLIC2, OIP5, PIGP, PPA2, NUP37, PRDX3, MEN1, MRPS30, AKR1C3, CHMP2B, TTC33, NR2F1, TSPAN12, TMEM50B, PLN,
NPM3, TMEM158, CDKN3, IMPA2, ECM2, PLSCR4, ACKR3, KCNJ8, NMU, COL5A1, TEX30, TSPAN3, SPINK2, CDKN2C, HAT1, ARPC5, IFT52, MCUB, NSL1, PLOD2, LPAR6, PDGFRA, ANPEP, DPM1, NID1

Decreased expression (250):
FIS1, HSPA1A, PCDH9, CHAC1, AUTS2, IRS2, ASNS, TXLNA, ZDHHC11, ARID1A, ITGB4, SETD5, IPO13, STXBP2, SIRT3, PKD1P1, CDK5RAP3, KRT14, PTCH1, LBH, PILRB, NPIPA1, DSP, ITGA3, S100A11,
COL9A2, H1-0, PGGHG, POU2AF1, SORBS2, PLCB4, CST1, KLK11, XIC, PDZK1IP1, COBL, TGM2, PERP, RAD23B, KMT5B, MAZ, TM9SF3, TACC2, QPCT, OGA, EHD3, PIEZO1, BAZ2A, FAM50A, MACF1,
EGR1, BTG2, NFKB2, NSUN5P1, INPP4B, DNAJC7, NFATC3, MUC5B, TPD52L1, ECPAS, GPRC5A, SMARCC2, MSMB, ADO, CEACAM6, ALDH5A1, WARS1, PAN2, TRPM4, MICAL1, RSRP1, ADGRE5, LAMC2, YBX3, HIP1R,
GALNT3, GRN, RAB5B, BHLHE41, FLNA, LEF1, PRKCZ, TP63, SLC7A5, RELB, PPP1R15A, CHD8, ANO1, INPPL1, FUS, MKNK2, PUM1, CD79A, MZB1, NUMA1, SLC1A5, MS4A3, AP3D1, SLC38A1, ACAN,
SMARCA2, MLXIP, PRAME, SRRM2, TSC2, PACSIN2, DNAJB2, AKAP9, FAAH, MAP7, UBA1, FXR1, LTBP2, RASA4, COCH, ZNF185, RPL10, SNRNP70, ACTN4, APOD, EIF6, TFPI2, NBEAL2, RABEP2, NPIPB3,
PYGB, MAD1L1, STC2, KMT2B, CDKN1A, SH3GLB2, GOLGB1, KMT2A, STK38, TGFA, CTBP2, GRIA2, CD81, IFT122, BCAS3, TRAPPC3, PXN, USP47, ALDH2, CLIP2, RRBP1, LYST, P4HB, CALCOCO1, GP1BB,
MARF1, CD151, KLK2, SOX4, TNK2, NSUN5, OS9, ECHDC2, YLPM1, COG7, STK39, KLK3, BRD2, HSP90B1, PRKCSH, H2BC5, SPAG1, NKX3-1, RALGDS, WNK1, KRT18, VGLL4, KCNJ16, DNM2, LONP2,
DDAH1, PLXNB2, BSDC1, MXRA7, RBPJ, TRIM29, AGO3, DOHH, GSE1, TAPBP, GNL2, ELANE, HNRNPA1, BIK, PLXNA1, MKRN1, ERCC5, ZFP36L2, IL2RG, NASP, ZFAND5, GOLGA8A, DAPK3, PGD, TENT5C,
SLC1A1, KLC1, MAP4K4, LAMB3, OFD1, PRKRIP1, SYNE3, TSPYL5, PKN1, BAG3, CLASRP, JMJD6, ACTMAP, SF3B2, CAPNS1, GNA11, TBCD, CIZ1, GATAD1, VGF, MICAL3, CAPG, PNN, NOP2, RETREG1,
ZSWIM8, NADSYN1, BCR, ATF7IP, KANK1, TUG1, CNOT3, ZMIZ2, MED13L, LTK, NBPF10, CXCL13, SBF1, HSPA5, KLHL24, CST7, HNRNPU, HIVEP2, ITGBL1, KDM5A, GREB1, RNF40, EHMT2, MAT2A, NCOR2

Gene set: HSD17B1
Link: https://ncbi.nlm.nih.gov/gene/3292
